# AD-88-WG84_10uM

Organism: Homo sapiens
Source: Harmonizome dataset NIBR DRUG-seq U2OS MoA Box Gene Expression Profiles
Set type: drug perturbation
Association: gene-drug perturbation associations by differential expression of gene following drug perturbation
Measurement: gene expression by RNA-seq

Dose=10uM, 2-Bromo-N-(3-butyramidophenyl)benzamide, PAR-1 antagonist targeting F2R (Novartis, 1048267)

Increased expression (2):
- PPDPF (pancreatic progenitor cell differentiation and proliferation factor)
- RHOG (ras homolog family member G)

Decreased expression (1):
- RPL32 (ribosomal protein L32)

Link: https://pubchem.ncbi.nlm.nih.gov/compound/1048267
